# LJP005 HS578T 24H-LDN-193189-3.33

Organism: Homo sapiens
Source: Enrichr library LINCS L1000 Chem Pert
Set type: genes differentially expressed after treatment with a drug or compound
Resource: https://clue.io/

Up-regulated or higher (47):
- ACKR3 (atypical chemokine receptor 3)
- ADAMTS5 (ADAM metallopeptidase with thrombospondin type 1 motif 5)
- ADGRE5 (adhesion G protein-coupled receptor E5)
- ALDH1A3 (aldehyde dehydrogenase 1 family member A3)
- CAMP (cathelicidin antimicrobial peptide)
- CCL18 (C-C motif chemokine ligand 18)
- CCND2 (cyclin D2)
- CD209 (CD209 molecule)
- CDC25A (cell division cycle 25A)
- CHI3L1 (chitinase 3 like 1)
- COL15A1 (collagen type XV alpha 1 chain)
- CXADR (CXADR cell adhesion molecule)
- CXCL1 (C-X-C motif chemokine ligand 1)
- CYBA (cytochrome b-245 alpha chain)
- EFEMP1 (EGF-like fibulin extracellular matrix protein 1)
- F13A1 (coagulation factor XIII A chain)
- GZMA (granzyme A)
- H2AX (H2A.X variant histone)
- HSD17B2 (hydroxysteroid 17-beta dehydrogenase 2)
- IGFBP5 (insulin like growth factor binding protein 5)
- KCTD12 (potassium channel tetramerization domain containing 12)
- KRAS (KRas proto-oncogene, GTPase)
- MAOA (monoamine oxidase A)
- MAPK13 (mitogen-activated protein kinase 13)
- MMP3 (matrix metallopeptidase 3)
- MYBL1 (MYB proto-oncogene like 1)
- OSBPL3 (oxysterol binding protein like 3)
- OSR2 (odd-skipped related transciption factor 2)
- P2RY14 (purinergic receptor P2Y14)
- PAN2 (poly(A) specific ribonuclease subunit PAN2)
- PLAAT4 (phospholipase A and acyltransferase 4)
- PLTP (phospholipid transfer protein)
- PTCH1 (patched 1)
- PTGER4 (prostaglandin E receptor 4)
- RGS2 (regulator of G protein signaling 2)
- RUNX1T1 (RUNX1 partner transcriptional co-repressor 1)
- S100A8 (S100 calcium binding protein A8)
- S100A9 (S100 calcium binding protein A9)
- SI (sucrase-isomaltase)
- SLC27A3 (solute carrier family 27 member 3)
- SLC6A14 (solute carrier family 6 member 14)
- SON (SON DNA and RNA binding protein)
- ST14 (ST14 transmembrane serine protease matriptase)
- STC1 (stanniocalcin 1)
- TNC (tenascin C)
- TRAPPC4 (trafficking protein particle complex subunit 4)
- UCP2 (uncoupling protein 2)

Down-regulated or lower (66):
- AMIGO2 (adhesion molecule with Ig like domain 2)
- ASNS (asparagine synthetase (glutamine-hydrolyzing))
- BAMBI (BMP and activin membrane bound inhibitor)
- BEX3 (brain expressed X-linked 3)
- BGN (biglycan)
- BNIP3 (BCL2 interacting protein 3)
- CBS (cystathionine beta-synthase)
- CDH2 (cadherin 2)
- CHI3L2 (chitinase 3 like 2)
- CLU (clusterin)
- COMP (cartilage oligomeric matrix protein)
- CX3CR1 (C-X3-C motif chemokine receptor 1)
- DAPK1 (death associated protein kinase 1)
- DDIT4 (DNA damage inducible transcript 4)
- DOCK10 (dedicator of cytokinesis 10)
- EIF1AY (eukaryotic translation initiation factor 1A Y-linked)
- EIF4EBP1 (eukaryotic translation initiation factor 4E binding protein 1)
- FADS2 (fatty acid desaturase 2)
- GARRE1 (granule associated Rac and RHOG effector 1)
- GGH (gamma-glutamyl hydrolase)
- HMGCS1 (3-hydroxy-3-methylglutaryl-CoA synthase 1)
- HMOX1 (heme oxygenase 1)
- ID2 (inhibitor of DNA binding 2)
- ID4 (inhibitor of DNA binding 4)
- IER3 (immediate early response 3)
- IGKC (immunoglobulin kappa constant)
- IGKV1-5 (immunoglobulin kappa variable 1-5)
- INHBA (inhibin subunit beta A)
- JARID2 (jumonji and AT-rich interaction domain containing 2)
- KRT14 (keratin 14)
- LAPTM4B (lysosomal protein transmembrane 4 beta)
- LIMCH1 (LIM and calponin homology domains 1)
- LTBP2 (latent transforming growth factor beta binding protein 2)
- LY86 (lymphocyte antigen 86)
- MARCKSL1 (MARCKS like 1)
- MLLT11 (MLLT11 transcription factor 7 cofactor)
- MMP7 (matrix metallopeptidase 7)
- NEBL (nebulette)
- NEFL (neurofilament light chain)
- NES (nestin)
- NNMT (nicotinamide N-methyltransferase)
- NPR3 (natriuretic peptide receptor 3)
- PCK2 (phosphoenolpyruvate carboxykinase 2, mitochondrial)
- PDGFA (platelet derived growth factor subunit A)
- PDLIM5 (PDZ and LIM domain 5)
- PHGDH (phosphoglycerate dehydrogenase)
- POLE2 (DNA polymerase epsilon 2, accessory subunit)
- PPP1R3C (protein phosphatase 1 regulatory subunit 3C)
- RGS1 (regulator of G protein signaling 1)
- RHOBTB1 (Rho related BTB domain containing 1)
- RNASE4 (ribonuclease A family member 4)
- SEL1L3 (SEL1L family member 3)
- SERPINE2 (serpin family E member 2)
- SLC7A11 (solute carrier family 7 member 11)
- SPP1 (secreted phosphoprotein 1)
- SQLE (squalene epoxidase)
- TARS1 (threonyl-tRNA synthetase 1)
- THBS2 (thrombospondin 2)
- TMEM47 (transmembrane protein 47)
- UCHL1 (ubiquitin C-terminal hydrolase L1)
- VCAM1 (vascular cell adhesion molecule 1)
- VCAN (versican)
- VEGFA (vascular endothelial growth factor A)
- VLDLR (very low density lipoprotein receptor)
- ZBTB20 (zinc finger and BTB domain containing 20)
- ZDHHC6 (zDHHC palmitoyltransferase 6)
